# CRCGN012_HEPG2_24H:L06

Organism: Homo sapiens
Source: Harmonizome dataset Carcinogenome Chemical Perturbation Carcinogenicity Signatures
Set type: small molecule perturbation
Association: gene-small molecule perturbation associations by differential expression of gene following small molecule perturbation
Measurement: gene expression by L1000 assay

l-ascorbic acid 1.25 um perturbation at 24 h in HEPG2 (Carcinogenome)

Increased expression (41):
PRR15L LCN2 TIMP2 CHMP6 CSK GPER1 STK10 NOTCH1 ST3GAL5 ZNF589 DCUN1D4 PTK2 PMM2 DNMT3A MNAT1 ADO PACSIN3 TESK1 CCL2 CYCS IKBKE MAP3K4 JRKL MAPKAPK5 ADGRG1
GPATCH8 HYOU1 CCNF EOGT NOSIP CTSL CBR4 PLSCR1 PPP2R5E SLC25A32 ZNHIT6 KIF18B ID1 MYBL2 MSH2 HEBP1

Decreased expression (48):
- ADI1 (acireductone dioxygenase 1)
- MAP7 (microtubule associated protein 7)
- CASP7 (caspase 7)
- HSPB1 (heat shock protein family B (small) member 1)
- DSG2 (desmoglein 2)
- HSD17B11 (hydroxysteroid 17-beta dehydrogenase 11)
- CDKN1B (cyclin dependent kinase inhibitor 1B)
- HLA-DMA (major histocompatibility complex, class II, DM alpha)
- ISOC1 (isochorismatase domain containing 1)
- LSM5 (LSM5 homolog, U6 small nuclear RNA and mRNA degradation associated)
- PCNA (proliferating cell nuclear antigen)
- GNAS (GNAS complex locus)
- CCDC86 (coiled-coil domain containing 86)
- WASHC4 (WASH complex subunit 4)
- EIF5 (eukaryotic translation initiation factor 5)
- GDF15 (growth differentiation factor 15)
- EGF (epidermal growth factor)
- OXA1L (OXA1L mitochondrial inner membrane insertase)
- ATP6V1D (ATPase H+ transporting V1 subunit D)
- HEATR1 (HEAT repeat containing 1)
- HMG20B (high mobility group 20B)
- TARBP1 (tRNA guanosine 2 -O-methyltransferase TARBP1)
- TM9SF3 (transmembrane 9 superfamily member 3)
- ST6GALNAC2 (ST6 N-acetylgalactosaminide alpha-2,6-sialyltransferase 2)
- TOMM70 (translocase of outer mitochondrial membrane 70)
- IARS2 (isoleucyl-tRNA synthetase 2, mitochondrial)
- SPAG4 (sperm associated antigen 4)
- FIS1 (fission, mitochondrial 1)
- ITGB1BP1 (integrin subunit beta 1 binding protein 1)
- GLOD4 (glyoxalase domain containing 4)
- RWDD1 (RWD domain containing 1)
- SSBP2 (single stranded DNA binding protein 2)
- SPX (spexin hormone)
- FBXL12 (F-box and leucine rich repeat protein 12)
- NPY (neuropeptide Y)
- PSMB10 (proteasome 20S subunit beta 10)
- RRAGC (Ras related GTP binding C)
- HECTD3 (HECT domain E3 ubiquitin protein ligase 3)
- VPREB1 (V-set pre-B cell surrogate light chain 1)
- FAM13A (family with sequence similarity 13 member A)
- MAP4K4 (mitogen-activated protein kinase kinase kinase kinase 4)
- DYNC1I2 (dynein cytoplasmic 1 intermediate chain 2)
- TESMIN (testis expressed metallothionein like protein)
- CDKN2D (cyclin dependent kinase inhibitor 2D)
- RPS25 (ribosomal protein S25)
- PACS1 (phosphofurin acidic cluster sorting protein 1)
- VAT1 (vesicle amine transport 1)
- MTUS2 (microtubule associated scaffold protein 2)
